Organism: Homo sapiens
Source: Enrichr library LINCS L1000 Chem Pert
Set type: genes differentially expressed after treatment with a drug or compound
Resource: https://clue.io/

Up-regulated or higher (123):
ACKR4, ACOX1, ACOX3, ADAM18, ADRA1A, AGXT, AKAP1, AKR1C2, ALDH18A1, ANKMY1, AP1S1, APBB2, APIP, APOE, ARL4C, ARPC4, ATP5MG, ATP6V0A2, B9D2, BAX, BCAT1, BIRC2, BIRC5, BRCA2, C6orf47,
CALM1, CAPN9, CASQ2, CAT, CCNA1, CCNA2, CCR3, CD163, CD2BP2, CD3E, CD4, CD7, CD8B, CDC14B, CDK13, CDS2, CEP72, CHRD, CHRNA2, CLEC16A, CMC2, CMPK1, COL18A1, COL1A1, CSPG4,
CTDP1, DAG1, DGCR8, DHRS12, DHX32, DLEC1, DNAH3, DNMT3L, DUSP1, DYNLL1, EDA2R, EI24, EIF2D, ELK1, ENPP1, EPHA3, ERBB3, ETAA1, FAM174C, FAM182B, FAM234B, FAS, FBXO24, FOXO4, GADD45A,
GHR, GJB3, GPRASP3, GRN, GTF2H3, GULP1, HCG4, IFNA2, ISOC1, ITGA10, ITGB3, KAT6A, KBTBD11, KIF18B, LAMA3, LHX1, LIMCH1, MAP3K4, NFIB, NPEPL1, NR0B1, NR0B2, NR2F6, PGM1, PKLR,
PMPCA, PNLIPRP2, PODNL1, PRDX6, PRKCQ, PSMD9, PTMA, RARB, RASA1, REEP4, RPA1, RREB1, SOX11, ST3GAL6, TAF7L, TEDC2, TRIM2, WASHC3, WNT7A, WSB2, ZNF451, ZNF821, ZNF91

Down-regulated or lower (61):
- DPYSL4 (dihydropyrimidinase like 4)
- BAMBI (BMP and activin membrane bound inhibitor)
- CTRL (chymotrypsin like)
- AQP9 (aquaporin 9)
- DHDDS (dehydrodolichyl diphosphate synthase subunit)
- CRYZ (crystallin zeta)
- OXA1L (OXA1L mitochondrial inner membrane insertase)
- RB1 (RB transcriptional corepressor 1)
- EP300 (EP300 lysine acetyltransferase)
- EPS8L2 (EPS8 signaling adaptor L2)
- PSMD10 (proteasome 26S subunit, non-ATPase 10)
- RABEPK (Rab9 effector protein with kelch motifs)
- AP3S2 (adaptor related protein complex 3 subunit sigma 2)
- FAM149B1 (family with sequence similarity 149 member B1)
- CLN3 (CLN3 lysosomal/endosomal transmembrane protein, battenin)
- ARID5B (AT-rich interaction domain 5B)
- CD81 (CD81 molecule)
- HFE (homeostatic iron regulator)
- RFX5 (regulatory factor X5)
- USP14 (ubiquitin specific peptidase 14)
- ADAMTS8 (ADAM metallopeptidase with thrombospondin type 1 motif 8)
- TGFB1 (transforming growth factor beta 1)
- APOA1 (apolipoprotein A1)
- SH3BP5 (SH3 domain binding protein 5)
- CRB1 (crumbs cell polarity complex component 1)
- TIMM9 (translocase of inner mitochondrial membrane 9)
- FGA (fibrinogen alpha chain)
- AKR1A1 (aldo-keto reductase family 1 member A1)
- GPR137 (G protein-coupled receptor 137)
- EHD2 (EH domain containing 2)
- DCAF8 (DDB1 and CUL4 associated factor 8)
- DMAC2L (distal membrane arm assembly component 2 like)
- COA1 (cytochrome c oxidase assembly factor 1)
- PRAF2 (PRA1 domain family member 2)
- CACNA1I (calcium voltage-gated channel subunit alpha1 I)
- MLEC (malectin)
- MMP2 (matrix metallopeptidase 2)
- HUS1 (HUS1 checkpoint clamp component)
- ISL1 (ISL LIM homeobox 1)
- TMCO1 (transmembrane and coiled-coil domains 1)
- HILPDA (hypoxia inducible lipid droplet associated)
- NPM1 (nucleophosmin 1)
- SNHG20 (small nucleolar RNA host gene 20)
- PIP4K2C (phosphatidylinositol-5-phosphate 4-kinase type 2 gamma)
- FTSJ1 (FtsJ RNA 2'-O-methyltransferase 1)
- LAG3 (lymphocyte activating 3)
- TMEM242 (transmembrane protein 242)
- ATP6V0A4 (ATPase H+ transporting V0 subunit a4)
- JPT2 (Jupiter microtubule associated homolog 2)
- HRH1 (histamine receptor H1)
- NOP56 (NOP56 ribonucleoprotein)
- CYP2A7P1 (cytochrome P450 family 2 subfamily A member 7 pseudogene 1)
- PPP1CA (protein phosphatase 1 catalytic subunit alpha)
- TJAP1 (tight junction associated protein 1)
- UTP25 (UTP25 small subunit processome component)
- MAP2K3 (mitogen-activated protein kinase kinase 3)
- CCL5 (C-C motif chemokine ligand 5)
- CASKIN2 (CASK interacting protein 2)
- ALX3 (ALX homeobox 3)
- GAPDH (glyceraldehyde-3-phosphate dehydrogenase)
- PCLAF (PCNA clamp associated factor)

Gene set: CPC015 HEPG2 6H-scriptaid-10.0
